# Cell-essential genes in U-937

Organism: Homo sapiens
Source: BioGRID ORCS
Library: CRISPRn phosphatase domain library (Vakoc, 2022) (CRISPRn, knockout, Cas9)
Format: Pool, negative selection
Genes scored: 217
Analysis: Log2 Fold Change (L2FC)
Hit criterion: Score.1 (Log2FC) < -1.25
Study: Polyanskaya SA (2022), PMID 35021089

Hits (12):
- SSU72 (SSU72 homolog, RNA polymerase II CTD phosphatase): Log2FC -6.48
- PPP4C (protein phosphatase 4 catalytic subunit): Log2FC -4.66
- PTPMT1 (protein tyrosine phosphatase mitochondrial 1): Log2FC -4.43
- TIMM50 (translocase of inner mitochondrial membrane 50): Log2FC -4.43
- PTPN11 (protein tyrosine phosphatase non-receptor type 11): Log2FC -4.26
- CTDP1 (CTD phosphatase 1): Log2FC -3.95
- PPP2CA (protein phosphatase 2 catalytic subunit alpha): Log2FC -3.85
- RNGTT (RNA guanylyltransferase and 5'-phosphatase): Log2FC -3.35
- SACM1L (SAC1 like phosphatidylinositide phosphatase): Log2FC -3.1
- PPP1CB (protein phosphatase 1 catalytic subunit beta): Log2FC -2.52
- PTPN23 (protein tyrosine phosphatase non-receptor type 23): Log2FC -1.73
- PPP6C (protein phosphatase 6 catalytic subunit): Log2FC -1.4

Cells: U-937 (Lymphoma Cell Line)
Setup: Timecourse, 10 Doublings
Phenotype: cell proliferation
